Organism: Homo sapiens
Source: Harmonizome dataset LINCS L1000 CMAP CRISPR Knockout Consensus Signatures
Set type: gene perturbation
Association: gene-gene associations by differential expression of gene A following perturbation of gene B
Measurement: gene expression by L1000 assay

Increased expression (249):
LCN2, UCHL1, HTRA1, PLBD1, PITX3, CD9, QPCT, TFPI2, TUBB2B, SNCA, PRUNE2, PPBP, SCG5, ADD3, MCOLN1, FAM171A1, C5AR1, CXCL3, DDIT4, PF4, CXCL2, JCHAIN, ALOX5, MSLN, DIRAS3,
BPHL, SLC25A14, NPC2, MBNL2, COCH, ALCAM, HLA-DQA1, UROD, DIPK1A, HSPA2, ENO2, CLC, GDF15, PGGHG, NPTX2, STEAP1, CXCR4, CLDN3, LEFTY1, WNT5B, KRAS, ACP3, SV2A, PRAME, TUBB2A,
DEFB1, MYCL, LYPD1, IFI6, PCCA, CRELD2, MAL, TP53I3, ZNF395, BBLN, MT1X, TUBA1A, TPSAB1, TLE1, SC5D, FCER1A, SCN3A, FPR1, SPAG16, PTK2B, PDGFC, IFIT1, SIRT3, DEPP1, RHOB,
GCA, NAMPT, SRPX, GMPR, FCN1, FOXG1, ZFP36L1, TRIB2, ACSM3, PHACTR1, RNF167, MUC4, MDK, JPT2, GNAS, PFKM, PKIG, KLK3, HSPA6, RNF144A, CIAO3, AQP9, NOSIP, GLOD4, ARMCX2,
ABCC5, MAFB, SYT11, GSTM3, CDH2, DPEP1, BHLHE41, HERC6, TXNDC9, AKAP12, ARID4A, MOK, PARD3, MX1, SCNN1A, STUB1, RNASE6, PRKCI, XPNPEP1, LST1, ACP5, LEPROT, CHFR, GBE1, FCGR2B,
EPHB2, GSTZ1, CASP10, TIMM22, MAD1L1, PNMA8A, PRKCA, S100A12, GADD45A, AUTS2, PLEKHB1, NMU, MT1G, OLFM4, PTPRO, PRKD1, MLLT11, BMP7, ELF3, CEACAM8, SEMA4C, LRRC17, SLC25A13, SLC18A1, TCN1,
CRYM, TCEAL9, PENK, MUC5AC, SLC7A1, WDR13, VCAM1, ID4, AOC1, DLK1, MT1HL1, AK4, COL9A2, WDR45, CEBPD, FOS, TFDP2, ISOC2, COL18A1, MLF1, DEFA4, CDC42EP3, IL1R1, TCL1A, ME3,
CLGN, DACH1, PCDH9, PCSK1N, KRCC1, RAP2A, H1-0, MSRB1, ZIC1, CDK14, MARCHF8, GALNT6, YPEL1, QPRT, H2AC25, CREBL2, RAI14, RRBP1, RCAN1, BCAS3, BCHE, BPI, MARCHF2, FGR, ZBTB16,
ZNF91, EMX2, G0S2, ACP6, ACOT9, ZSCAN18, RNF43, PGAP6, EIF2AK3, PHYH, NAV2, TRAF4, TCEAL1, SUPV3L1, PLEKHA5, TARP, TWIST1, SERPINB2, ACTN1, ZNF274, STYXL1, DDAH2, CTNS, BCR, RAB13,
DHCR24, THBS4, LGR5, SURF1, MUC16, ARG1, RTN1, KDM3A, OSBPL8, ADGRG1, TM7SF2, POLR2D, TREM1, CUX2, EFNB2, ARL4C, KLK2, DDX11, TRIM8, ERCC1, CEP70, RTN3, BIN1, CTBS

Decreased expression (250):
CLU, MAP7, MTUS1, MGP, POSTN, CAV1, ADAMDEC1, CAV2, PBX1, MAOB, ITM2A, OLFM1, CYP26B1, STOM, PHACTR2, PCLAF, TFRC, AGT, IGF2BP3, CCL19, RDX, NPR3, REEP1, CHI3L2, FGFR2,
PEG3, MDFIC, KRT7, CD44, PMP22, SCGB2A2, IKBKE, SPARCL1, MALL, LMO2, EFHD1, PDE4B, PTK2, PCNA, SLC1A3, SLC39A6, ASPN, CRIP1, PRNP, HSD17B2, HSPB8, PIP, HACD3, CYP2B6, ACTA2,
AKR1B10, TNC, CPS1, CEACAM6, ADAMTS5, MAPKAPK2, NHERF1, DKK2, C4BPA, CRIM1, CITED2, SERPINA3, ID2, PDZK1, SCGB1D2, NR2F1, CYP27B1, RBPMS, RGS13, HHEX, LUM, TYMS, ADIRF, COL5A2, ASPH,
RFTN1, SLC24A3, TAGLN, RAB25, BMP4, CFH, PROM1, DKFZP586I1420, TFDP1, ARHGDIB, COL3A1, RAB1A, TPM2, ADGRF5, NAT1, PPP1R3C, RGCC, SAP30, CALD1, KRT17, CBX1, PNN, KCNK1, RHOA, SUB1,
RGS5, TENT4A, FOXF1, ENPP1, NDP, TOX3, LYZ, ENPP2, LIMCH1, MMP12, TRAM1, HOPX, HSPA4L, PALLD, HOXC6, STK17A, LRP2, LGALS2, SDC2, MREG, DUSP5, CXCL9, ARHGAP29, CCNB1, ENPEP,
CYB5R2, FNBP1, SLC30A1, ST6GALNAC5, SRSF1, PITX1, ATXN1, RPS4Y1, CHI3L1, TFF3, COL15A1, TENT5A, CCT3, SCD5, AKAP8, GOLM1, IMPA2, RAB11FIP1, FGF13, GCH1, CALCRL, UBE2G2, HSPE1, MSX1, TSPO,
RHOH, CTSC, PSMD11, C4BPB, CLCA4, GNPAT, ANOS1, CEP43, HBB, C8orf33, PCSK6, AHCYL2, MAB21L2, DSG3, NR1H3, CFD, SHC1, TMPRSS4, DPP8, CRABP2, SCRG1, MAN2A1, TXN, HSPA4, NTS,
NIT1, NFASC, TCTA, CD99, GABRE, KIAA0040, PNISR, TMEM204, MTRR, ORM1, MTCL1, NCK1, GAS1, EGLN3, CHST1, SRSF10, SERPINB9, SFTPB, APOB, ADGRG2, CCN2, PHIP, EREG, DLG1, CHN1,
SCD, ETS2, CDH5, CKS1B, UBR5, GRB14, NNMT, ITPR1, PROCR, PIR, TP63, TPM4, FABP4, HOXA11, FHL2, TIMP1, NTRK2, PPP2CA, MFAP4, ZNF207, KBTBD11, FASTKD3, AGR2, TBX3, EZR,
KCNE4, PAXBP1, DUSP12, PRPF3, PXMP2, KRT23, SETD5, DRAM1, CARTPT, PUDP, GREM1, HAPLN1, GSTA4, TMEM70, RIDA, CKS2, LPCAT1, PLPP2, SERPINB5, ZNF532, ALDH1A1, EN1, GRIA2, RFX5, RAN

Gene set: NUCKS1
nuclear casein kinase and cyclin-dependent kinase substrate 1. This gene encodes a nuclear protein that is highly conserved in vertebrates. The conserved regions of the protein contain several consensus phosphorylation sites for casein kinase II and cyclin-dependent kinases, two putative nuclear localization signals, and a basic DNA-binding domain. It is phosphorylated in vivo by Cdk1 during mitosis of the cell cycle. [provided by RefSeq, Aug 2010] (NCBI Entrez Gene Database, 64710)
Link: https://ncbi.nlm.nih.gov/gene/64710
